Organism: Homo sapiens
Source: Enrichr library L1000 Kinase and GPCR Perturbations
Set type: genes differentially expressed after knockdown, knockout, mutation or overexpression of the named gene
Resource: https://clue.io/

Up-regulated or higher (300):
RPL13A, KIF25-AS1, UPF3A, CCDC9, TAS2R16, HCRTR1, ADGRE3, KIAA0408, USH2A, LOC644450, ZNF471, ZNF234, POU6F1, SPATA6L, IGHV5-78, GRIN2A, NEUROD2, SLC5A4, KCNB2, ZNF613, KCNJ4, DRD2, KCNV2, NABP1, SCRN3,
PRO2012, GAPDH, WWP2, CDY1, PDE11A, MUTYH, TRMT9B, KALRN, AGAP2, THNSL1, RORB, RAB40A, IFNA10, RARB, GOLGA6A, ZBTB33, EPO, KCNIP1, ACSL6, MTRF1, ANKRD55, HGC6.3, DLGAP1, OR7C1, CATR1,
HNF4G, DIAPH2-AS1, PABPC1, FAM110D, IFNA8, KCNAB1, CFAP74, C2orf42, TAS2R4, GRIA3, DGKB, FAM149B1, DOT1L, SMUG1, ADGRV1, QTMAN, GJA9, SMIM7, MYEF2, ASCL3, DCC, C2CD5, IFNA4, KCNV1, PMFBP1,
MAGEB4, PSG2, CAMKMT, GET1, PAPPA2, CDKAL1, ID2B, LOC1720, NEU2, PPARA, EPHA3, NPVF, ADRA1D, COX15, PAK5, TAS2R14, ERGIC3, TRPC7, FAM182B, DDX4, PAX3, GNAT2, ACSBG1, PIWIL1, CST8,
SNX1, AP3B2, CTAGE1, H3-4, GPR6, ST20, IFNA21, ZNF692, TAS2R9, TIGD6, TBX4, COLQ, GPR4, ZC3H7B, MCTP2, KPNA1, ADCYAP1R1, PIWIL2, DBF4B, FLJ20712, CPLX2, POLR2A, SP3P, CNOT4, TEX14,
TUBA1C, EML3, ODAM, TRGV5, ADAMTS20, TGFBR1, SPR, TAS2R10, TDRD3, PLD1, IL5RA, NIN, LY6G6D, MAPK11, ACTR3B, ANGEL2, BAIAP2L2, VSX1, SLITRK2, P2RX2, SEMG2, IFT74, CUL3, IMPG2, SPIN2A,
CNKSR2, MPL, FSTL4, LYPLA2P1, GALR1, CXCR1, PRO2964, JAK3, GRIK1, CACNA2D1, FBXL18, SAXO6, EPHA5, THRA, NEUROD4, ZIC4, CNGB3, ADGRG3, ACVR1B, CNR1, AKAP3, TP53AIP1, VAC14, PLA2G6, PCDH11X,
ZPR1P1, RGSL1, PSG1, SLC24A1, DNAJC28, LOC100287387, MTNR1A, ZNF334, ZNF467, CNGB1, BBS4, ZNF780B, HEXA-AS1, NFS1, GM2A, MGC2889, PCDHB1, CDH20, TBL1Y, TEX13A, SPATA31C2, ZMYM6, MAP2K5, GABRR1, DMRT1,
PCDHGB6, GRM8, SLCO1A2, PDIA2, ANKRD36BP2, ST8SIA3, RPS3A, LINC02249, CHN1, APOBEC1, PTTG2, NR2F6, PDE12, INSRR, ADARB2, PDC, KIAA0319, GRM6, F2RL3, DCAF15, TTC23, RPL29, PCDHB17P, SIGLEC6, CES1,
CABP5, RAB40AL, AP3S2, ADAM22, PKD2L2, CNTN5, LPAR4, HCN4, SPACA1, GTF2A1, NDUFAF7, CRX, KRT35, HTR6, RAD52, ROM1, FABP2, ZNF385D, TMEM94, PPP4R4, CENPF, ARHGAP26, HDGF, TUB, RAD21L1,
MTIF2, MAGEB3, MYO7B, CPNE6, FAM86C1P, VN1R1, NPHP1, IMPG1, ATP1B4, GRIP1, KCNA4, TRMT44, NECAB2, CNPY4, AMOT, MGAT5, GPR85, CYP7B1, RPA4, TMEM186, DCLK2, PI15, GRIK4, ATG10, ZNF225,
LANCL1, MYCNOS, MERTK, LY6G6E, L3MBTL1, IL17A, SEMA6B, LOC57399, KCNH6, RFPL1, IQCH, SNTB2, RPL23A, RPS28, KRTAP5-9, APAF1, SYNE2, NAG18, ANKS1B, PLA2R1, PDPN, TLX2, RGS9, DCAKD, RIMS1

Down-regulated or lower (300):
PLSCR2 GRM1 BMP15 ADAM18 CRYBB3 ELOA2 SCAND2P ABCD1 FOXJ2 RPIA GPR15 CHD5 FLJ21369 RBM34 EFNA2 SURF2 NME8 KRT19 GUCY1B2 MYBPC3 RFX3 CEP131 UBA52 TOP3B OR2H1
CRYBA4 NCKIPSD P2RX6 CHRNA4 GTF3C5 EDA HTR1D PREX2 DCK CHRM5 SLC25A32 TBKBP1 GCNT4 CCDC93 CCDC134 HTR1A LOC100093698 GHSR OR2J3 CELF1 OR1E1 LOC51145 EXOC6B SNX29 KRT33B
RREB1 IGSF9B PDHX SERPINB13 FMO6P ONECUT1 PIK3R4 GDF11 TSPY1 TRIO H3C12 KCNA2 SOX18 ADI1 PTGER1 HRH2 ZNF324B TSSK2 IFNA1 SPTB TAS2R3 ANXA2P1 CYP2U1 GPR21 PRKN
CPAP NUP188 AAK1 ULK4 KCNH1 OR1A1 RPS6 AK2 COLEC10 LIPE TAPT1 ANKRD34C NRDE2 TRPM1 RPL12 GDF9 CYSLTR2 PFKFB1 SLC22A13 KLK15 OCM2 MTRF1L BIN3-IT1 SOX30 NSUN7
IKZF1 CD6 CCR4 SAGE1 NKX2-5 TRPM6 KIAA1654 XYLB TTC22 N4BP3 CRYGA PSPN AMBN LYPLA1 NPBWR2 GPR132 FGF16 LINC01558 HROB RBMY2FP OR1D2 PICALM DRD3 RPL3 ANK1
LINC00652 TNFSF18 PTPRJ ARSD BFSP2 POU3F4 RRP8 IGHG1 ASMTL-AS1 CA5BP1 FGF6 VAMP2 TRPC2 HIPK3 CCKAR ZNF550 CD320 GABRQ GRIN2D C1QL1 IL25 IFNA16 PCDHGB5 ADAM5 SLC25A30
GFER QRICH1 GRM2 TACR1 NR6A1 ANP32CP KCNC4 GFRA3 INSL5 CEP104 EIF1 ASB4 ALX4 RTCA HERC3 TRIP11 POLR2K FAM76A RCVRN HS3ST3B1 MBNL1 FOXN3-AS2 MOGAT2 TBX19 ULK2
PPIA OR1G1 ZFTRAF1 CNDP2 IL36R RXFP3 HRH3 TBCD ZZEF1 PFKFB4 OR2F1 ARHGEF4 KLHL22 SCN4A MTMR8 RPS7 GFM1 GHRHR LOC100507164 HLCS FASTKD5 SRY CDC14A CCR8 ACTL7A
ALS2CL TRIM46 TREH TEX13B ACLY SLC25A6 ATP8B3 ZFHX3 RFC5 PBOV1 TACR3 GFOD2 SLC67A2 NRF1 ZNF695 ADRA2B PANK3 DELEC1 MTMR7 SIGLEC8 CYRIB EMILIN2 SOX14 KLHL29 N4BP2L2-IT2
OXSR1 IRS4 BNIP1 APOL5 TUBA8 CACNA1E CYLC2 NECTIN1 HR44 CHRNA10 PRPS1L1 MAPK4 VPS53 LOC729799 PRPF4 H1-6 LCOR KCNC1 NCR1 PKLR OR10C1 OPRM1 ARK2N CABP1 CLDN17
NTN1 ANKMY1 TPSD1 ERICH1 CTAGE11P MAP3K9 TLL2 MRTFA MIR622 IL12RB1 SNRPB2 OR3A2 ST3GAL4 PPIL6 NUP160 KLHL35 FRS3 PACC1 TOP3A CBL GATA1 OR11A1 LOC100131298 PPIAL4A RUNX1
PKD1L1-AS1 OR10H2 GNG13 FKRP AFF2 HTR5A MOS PKNOX2 MAS1 POLR1D PRDM9 UGP2 EEF1AKMT2 PEPD CLTCL1 SHANK1 KCNK13 LINC01587 TMC7 TSR3 TAS2R13 LRRC3 AVPR2 NPR1 PAX4

Gene list: OXSR1 knockdown 96h PC3
